# MGS242 C2c12 myotube d4 diff v d3 diff GSE4330

Organism: Homo sapiens
Source: Enrichr library SysMyo Muscle Gene Sets
Set type: genes differentially expressed in disease samples or models against controls
Resource: http://sys-myo.rhcloud.com/

Down-regulated or lower (300):
0610007P14RIK 2810428I15RIK ABLIM1 ABR ACAA2 ACAT2 ACIN1 ACLY ACSL4 ACTA2 ACTB ACTC1 ACTG2 ACTN1 ADGRG1 AGL AHNAK AIMP2 AKT1 AKT2 ALDH9A1 AMOT ANK1 ANKRD2 ANXA2
ANXA3 ANXA5 ANXA6 AP1M1 AP3D1 APBA3 APBB2 AQP1 ARHGAP1 ARHGDIA ARHGEF1 ARPC1B ARPC2 ARPC4 ATP11A ATP5F1A AZI2 BAIAP2L1 BASP1 BCL7C BNIP3L BOK CACNA1S CACYBP CALM1
CAPZB CASQ2 CAVIN1 CAVIN3 CCN2 CCND3 CCT2 CCT3 CDH15 CEP250 CHRNB1 CHTOP CIAO2B CIC CLTC CMPK1 CNN2 COMMD4 COPE COPS3 CORO1C CRIP2 CRYAB CSNK1G2 CSRP1
CTBP1 CYB5B CYP51A1 DCAF11 DDAH2 DDOST DDX17 DDX39B DGCR2 DHCR24 DHCR7 DHRS3 DIDO1 DLGAP4 DOHH EBP EGR1 EIF4G2 ELAVL1 ELOF1 ELOVL6 EMP3 ERMP1 EVI2A FADS1
FAM162A FAM20C FASN FERMT2 FHL1 FHOD3 FKBP4 FLNB FNDC1 FSCN1 FST G0S2 G3BP1 GET3 GLRX3 GM6525 GM7809 GNA11 HCFC1 HES6 HM13 HMGCR HMGCS1 HNRNPL HSD17B12
HSD17B7 HSP90B1 HSPA5 HSPB8 HSPH1 ID2 IDH1 IER2 IGFBP2 ILK ILKAP IRF3 IRX3 JPT1 KDELR2 KDELR3 KIF2A LAMTOR1 LDB3 LDLR LIMA1 LMNA LPCAT3 LRP10 LSS
LTBP4 LY6S MANF MAP1S MAP2K3 MAP7D1 MNT MRPL12 MRPL42 MSMO1 MT1 MVD MVK MYH3 MYL6B MYL9 MYO10 MYOD1 NAA38 NAV1 NCOR2 NDRG4 NINJ1 NOTCH1 NR2F1
NRP1 NSDHL OGN OSTC OXCT1 P4HA1 P4HA2 PAFAH1B3 PATJ PCYT2 PDGFRB PDK1 PDLIM1 PEPD PFKL PHLDA1 PIGQ PIK3R2 PKM PLCB3 PLCG2 PLS3 POLR2J PPID PRADC1
PRMT1 PRP4K PRPF19 PRPF8 PRR13 PRRX2 PSMC3IP PTMS PTOV1 PTPRF PUF60 QDPR RAPSN RASA1 RASA3 RB1 RBBP4 RBBP7 RBM14 RNH1 RPL7L1 RPN1 RPN2 RRM1 SAP30
SCD SCD5 SCX SDC4 SDHC SEC23B SEC61A1 SEPTIN9 SERPINE1 SF3B1 SFPQ SHROOM3 SIGMAR1 SLC12A2 SLC25A1 SLC2A1 SLC6A6 SMARCA4 SMARCC1 SMTN SORBS1 SPECC1 SPEG SPTBN1 SQLE
SREBF1 SRRT SRSF2 SRSF6 SRSF9 SSB STIP1 STK11IP STT3B STXBP1 SYNPO SYPL1 TES TESK1 TFIP11 TGFB3 THOP1 TMCO1 TMEM109 TMEM131 TMEM208 TMEM37 TPM1 TPP2 TRAF4
TRAM1 TSPAN12 TUBA1A TUBA4A TUBB TUBB2A TUBB3 TUBB6 TUBG1 UBC USO1 VASP VCL VEGFB WBP1L WDR1 WDR6 WNT10A WSB2 XPO7 YWHAE YWHAQ ZDHHC16 ZFP207 ZZZ3

Study: GSE4330
